# ARHGEF18

Organism: Homo sapiens
Source: CM4AI KOLF21J CRISPRi Gene Perturbation Atlas, Harmonizome

Up-regulated genes (250):
ABCA4, ABCA8, ACAD8, ACCS, ACP4, ADGRA1, ADPGK, ADPRH, ADRA1A, ADSS1, AHRR, ALAS2, ALDH4A1, ANKRD36, APH1A, APMAP, APOB, APOBEC3H, APOBEC4, APOH, ATP6V1E2, B3GNT9, BCAS1, BIRC2, BLOC1S3,
BTNL2, C1orf53, C1QTNF6, C2CD2L, C2CD4B, CADM1, CAGE1, CALHM2, CARD6, CCDC121, CCDC177, CCDC22, CD160, CELF6, CERKL, CFB, CHIT1, CHTF8, CLCA1, CMTM2, CNBD2, CNDP1, CNGA4, CNTF, CNTFR,
COLEC10, CORO1A, COX7A2L, COXFA4L2, CPED1, CWF19L2, DCAF12L1, DCAF4L1, DDX52, DENND6B, DEPDC7, DLGAP1, DLX3, DNAI1, DRP2, DSG1, DSP, DUSP3, ECE2, EN2, EPCIP, EPHA5, ERFE, ERICH6B, EYA4,
FAM110B, FAM110D, FAM186A, FANCC, FDXACB1, FER1L6, FGF7, GATA4, GBA3, GCKR, GCNT3, GDPD3, GFY, GPAT3, GPR162, GPR22, GPR55, GPR65, GPR68, GPR78, GPRASP1, H3C1, H3C13, H4C1, HES2,
HLA-DOB, HLA-DQA1, HSH2D, HSPB6, HTRA4, IFIT1B, IL18R1, IMPG2, INSC, IRF8, ITPRID1, IZUMO4, KCNE1, KCNE4, KCNJ2, KCNS1, KCTD4, KDM4C, KITLG, KLF4, KLK6, KLLN, LAT, LMNTD1, LPAR5,
LRPPRC, LRRC32, LRRC46, LTC4S, MAB21L1, MAG, MAGEB17, MAMLD1, MATCAP2, MC5R, MESP1, MFAP4, MIMS2, MOB3C, MOGAT1, MPI, MS4A13, MS4A18, MSX1, MUC6, MUSTN1, MYL11, NACC2, NFILZ, NHERF4,
NHLH1, NHLRC4, NLRC4, NLRP14, NLRP2, NOVA2, NOX3, NOXA1, NPIPA9, NPIPB7, NR1D1, NRBP2, NUAK2, NXPH4, OASL, PABPC1L2B, PADI1, PAPPA2, PCDHGA7, PDK4, PENK, PFDN6, PIERCE2, PIK3CB, PLCD1,
PLET1, PLXNB2, PPP1R36, PRDM15, PRDM16, PRKCQ, PRKN, PROZ, PRR18, PRR22, RAD21L1, RASGRP4, RCSD1, RHCE, RIPOR1, RNASE6, RPL3L, RRP12, SAMD1, SFMBT2, SFXN3, SGMS2, SHE, SIM2, SIRT1,
SLC22A7, SLC24A5, SLC35G6, SLC38A11, SLC39A9, SLC46A3, SLC52A1, SLC5A9, SLC6A2, SMIM38, SMYD2, SPACDR, SPNS2, SPOCD1, SPOCK2, ST8SIA4, STAC2, SUN3, SV2C, SYCP1, TAS2R1, TCAF2, TDO2, TDRD7, TEKTIP1,
TEX38, TM4SF5, TMEM176A, TMEM179B, TMEM196, TMEM213, TMEM229B, TMEM31, TMEM81, TMEM8B, TP53INP2, TTC22, TTLL10, UAP1L1, UMOD, VTN, WDR49, ZBTB42, ZEB2, ZIC1, ZMYND8, ZNF285, ZNF699, ZNF844, ZP1
